# Oxaprozin_MIA PaCa-2

Organism: Homo sapiens
Source: Harmonizome dataset Tahoe Therapeutics Tahoe 100M Perturbation Atlas
Set type: drug perturbation
Association: gene-drug perturbation associations by differential expression of gene following drug perturbation
Measurement: gene expression by RNA-seq

Oxaprozin perturbation in MIA PaCa-2 cell line (Tahoe Therapeutics)

Increased expression (100):
POTEF PTMA GPRC5A PCBP2 HSP90AB1 GBE1 ENO2 SERPINA3 ENO1 NFAT5 TIMP2 PHLDA1 PLIN2 ESYT2 B2M PIAS2 ADAM17 ANKRD12 HMGA1 FNIP1 MSN RPS12 MYADM BNIP3L PABPC1
HLA-B HSP90AA1 TNFRSF6B CCNL1 SLK PRELID2 SDK1 UACA EFNA5 KCNMA1 PFN1 CSMD3 ZFP36L1 HLA-A PCDH1 ARF6 FOSL1 FHIP1A NFKBIA SLCO4A1 TPM3 PKM IMMP2L MINDY2 HDGF
WASF2 P4HA1 PACS1 RBPJ DDX41 SET EIF5 KDM4C PTPRJ XPO1 CDK19 ADAM10 CD109 ZNF148 IL1RAPL1 MATR3 FTL UBXN4 UBA6 TAPBP KTN1 EGR1 AKAP9 IBTK HELZ
TMBIM6 ACTR3 SRP54 PDK3 EIF2AK2 LGALS3 MGAT5 MEF2A ARL4C SMG1 RPS14 PHC3 ATP2B4 RPL11 MYOF NDRG1 HNRNPA1 SMIM44 GOLGA4 YBX1 PABPN1 AK2 DNAJC5 TNIP1 IGFBP6

Decreased expression (100):
- HSPA5 (heat shock protein family A (Hsp70) member 5)
- TXNRD1 (thioredoxin reductase 1)
- SMURF2 (SMAD specific E3 ubiquitin protein ligase 2)
- TM4SF1 (transmembrane 4 L six family member 1)
- CD44 (CD44 molecule (IN blood group))
- HSP90B1 (heat shock protein 90 beta family member 1)
- ERRFI1 (ERBB receptor feedback inhibitor 1)
- DST (dystonin)
- SCD (stearoyl-CoA desaturase)
- AHNAK (AHNAK nucleoprotein)
- PHLDB2 (pleckstrin homology like domain family B member 2)
- WARS1 (tryptophanyl-tRNA synthetase 1)
- APP (amyloid beta precursor protein)
- RUNX1 (RUNX family transcription factor 1)
- SERPINB9 (serpin family B member 9)
- CANX (calnexin)
- PSD3 (pleckstrin and Sec7 domain containing 3)
- ACTG1 (actin gamma 1)
- RGS4 (regulator of G protein signaling 4)
- STAT1 (signal transducer and activator of transcription 1)
- BCAR3 (BCAR3 adaptor protein, NSP family member)
- ADGRG6 (adhesion G protein-coupled receptor G6)
- LOC112694756 (uncharaterized LOC112694756)
- EMP1 (epithelial membrane protein 1)
- HDLBP (high density lipoprotein binding protein)
- SRGAP1 (SLIT-ROBO Rho GTPase activating protein 1)
- ASAP1 (ArfGAP with SH3 domain, ankyrin repeat and PH domain 1)
- ZNF217 (zinc finger protein 217)
- ZBTB38 (zinc finger and BTB domain containing 38)
- HNRNPA2B1 (heterogeneous nuclear ribonucleoprotein A2/B1)
- TMSB10 (thymosin beta 10)
- ASAP2 (ArfGAP with SH3 domain, ankyrin repeat and PH domain 2)
- NPAS2 (neuronal PAS domain protein 2)
- USP34 (ubiquitin specific peptidase 34)
- KLF6 (KLF transcription factor 6)
- AHNAK2 (AHNAK nucleoprotein 2)
- TP63 (tumor protein p63)
- GCLM (glutamate-cysteine ligase modifier subunit)
- DYNC1H1 (dynein cytoplasmic 1 heavy chain 1)
- FMNL2 (formin like 2)
- EZR (ezrin)
- ARF1 (ARF GTPase 1)
- KDM3A (lysine demethylase 3A)
- WWTR1 (WW domain containing transcription regulator 1)
- BMERB1 (bMERB domain containing 1)
- DDX5 (DEAD-box helicase 5)
- IGF2BP3 (insulin like growth factor 2 mRNA binding protein 3)
- TPT1 (tumor protein, translationally-controlled 1)
- ARL6IP1 (ARL6 interacting reticulophagy regulator 1)
- ARHGAP5 (Rho GTPase activating protein 5)
- RPL4 (ribosomal protein L4)
- ZEB1 (zinc finger E-box binding homeobox 1)
- MORF4L2 (mortality factor 4 like 2)
- RBM39 (RNA binding motif protein 39)
- TOP1 (DNA topoisomerase I)
- ITGB1 (integrin subunit beta 1)
- IARS1 (isoleucyl-tRNA synthetase 1)
- ANXA1 (annexin A1)
- RIGI (RNA sensor RIG-I)
- HPCAL1 (hippocalcin like 1)
- TFPI (tissue factor pathway inhibitor)
- NFE2L2 (NFE2 like bZIP transcription factor 2)
- SPAG9 (sperm associated antigen 9)
- PARP14 (poly(ADP-ribose) polymerase family member 14)
- ZMYND8 (zinc finger MYND-type containing 8)
- AP3B1 (adaptor related protein complex 3 subunit beta 1)
- YBX3 (Y-box binding protein 3)
- JMJD1C (jumonji domain containing 1C)
- EIF4A1 (eukaryotic translation initiation factor 4A1)
- NT5E (5'-nucleotidase ecto)
- BIRC2 (baculoviral IAP repeat containing 2)
- HSPA8 (heat shock protein family A (Hsp70) member 8)
- SLC20A1 (solute carrier family 20 member 1)
- PGK1 (phosphoglycerate kinase 1)
- NF1 (neurofibromin 1)
- ZFAND3 (zinc finger AN1-type containing 3)
- SEMA3A (semaphorin 3A)
- FUS (FUS DNA/RNA binding protein)
- DNTTIP1 (deoxynucleotidyltransferase terminal interacting protein 1)
- UBR4 (ubiquitin protein ligase E3 component n-recognin 4)
- RRBP1 (ribosome binding protein 1)
- TNFRSF10B (TNF receptor superfamily member 10b)
- PRKDC (protein kinase, DNA-activated, catalytic subunit)
- ADARB1 (adenosine deaminase RNA specific B1)
- NCEH1 (neutral cholesterol ester hydrolase 1)
- CMIP (c-Maf inducing protein)
- CFLAR (CASP8 and FADD like apoptosis regulator)
- DDX60L (DExD/H-box 60 like)
- MAP1LC3B (microtubule associated protein 1 light chain 3 beta)
- ALDH1A3 (aldehyde dehydrogenase 1 family member A3)
- CALR (calreticulin)
- SP100 (SP100 nuclear body protein)
- PTPRF (protein tyrosine phosphatase receptor type F)
- NCOR1 (nuclear receptor corepressor 1)
- SENP5 (SUMO specific peptidase 5)
- SDCCAG8 (SHH signaling and ciliogenesis regulator SDCCAG8)
- MACF1 (microtubule actin crosslinking factor 1)
- AGPAT3 (1-acylglycerol-3-phosphate O-acyltransferase 3)
- CUL1 (cullin 1)
- IGF2BP2 (insulin like growth factor 2 mRNA binding protein 2)
